Organism: Homo sapiens
Source: Enrichr library LINCS L1000 Chem Pert
Set type: genes differentially expressed after treatment with a drug or compound
Resource: https://clue.io/

Up-regulated or higher (30):
EHMT1, NOTCH1, ARHGAP28, ADH5, GMNN, DNAJC9, CIZ1, KRIT1, SPP1, CRISP1, TMCO1, CTTN, ADCY9, CLTA, CIRBP, ABL1, NAXD, ACAA2, DPT, CLPX, COL1A1, CDK2, EP400, COPZ1, CFAP45,
CLCN7, CA12, GPD2, MSH6, CALCRL

Down-regulated or lower (7):
BNC2, GLRA3, GPR22, HEMK1, KERA, LOC100170939, PSG3

Gene set: CPC020 VCAP 6H-BRD-K81514393-10.0
